Gene list: dorzolamide-6259
Species: Homo sapiens
Database: Harmonizome dataset CMAP Signatures of Differentially Expressed Genes for Small Molecules
Set type: small molecule perturbation
Association: gene-small molecule associations by differential expression of gene following small molecule perturbation
Measurement: gene expression by microarray

Increased expression (100):
A1CF, ACTA1, AGPAT1, ALDH3B1, AQP3, B9D2, BSDC1, CBL, CDC14B, CDC25C, CDK14, CDK9, CEP162, CFLAR, CHRM3, CREM, CUL4B, DMC1, DNASE1L3, DRC9, DRD2, DTX2P1-UPK3BP1-PMS2P11, EFNB3, EGR1, EHBP1L1,
EML2, ENPEP, F13A1, FBXW10B, FBXW7, FCMR, FGF6, G3BP1, GAB1, GATA4, GFOD2, GM2A, GYG2, HLA-DPA1, HNMT, IDI2-AS1, IFIT1, IGHM, INPP5J, JAK3, JMJD4, KCNMB1, KLHL25, KRT31, LDLRAD4,
LRIG1, LRP12, LUZP1, MAN1C1, MANBA, MAP2K5, MAP3K7, MAPK7, MDM2, MEGF9, MFGE8, MS4A1, MYOF, NEDD9, NEK9, NF1, NPAS3, NR2F1, PARD6B, PBXIP1, PCNX1, PCYT1A, PDCD2, PDE3B, PDZD2,
PGAP1, PLSCR3, PPIL2, PPP4R3A, PPT2, PSD3, QKI, SIRT5, SMC1A, SNAPC2, SOX9, SPINK5, SPTBN1, SQSTM1, SUGP2, TESK1, TNR, TRAPPC10, USP34, VCX2, VPS53, WWOX, ZNF224, ZNF701, ZSCAN12

Decreased expression (96):
- AGBL5 (AGBL carboxypeptidase 5)
- ARHGEF10L (Rho guanine nucleotide exchange factor 10 like)
- ASPHD1 (aspartate beta-hydroxylase domain containing 1)
- AXIN1 (axin 1)
- BAHD1 (bromo adjacent homology domain containing 1)
- BMAL2 (basic helix-loop-helix ARNT like 2)
- BMERB1 (bMERB domain containing 1)
- C6orf47 (chromosome 6 open reading frame 47)
- CCDC85C (coiled-coil domain containing 85C)
- CISH (cytokine inducible SH2 containing protein)
- COL4A5 (collagen type IV alpha 5 chain)
- DDX54 (DEAD-box helicase 54)
- DOCK1 (dedicator of cytokinesis 1)
- ELOVL4 (ELOVL fatty acid elongase 4)
- EPHA2 (EPH receptor A2)
- ERCC4 (ERCC excision repair 4, endonuclease catalytic subunit)
- FAAP24 (FA core complex associated protein 24)
- FBXL2 (F-box and leucine rich repeat protein 2)
- GAB2 (GRB2 associated binding protein 2)
- GABPA (GA binding protein transcription factor subunit alpha)
- GADD45G (growth arrest and DNA damage inducible gamma)
- GLCE (glucuronic acid epimerase)
- GLS2 (glutaminase 2)
- GNA12 (G protein subunit alpha 12)
- GNG4 (G protein subunit gamma 4)
- GTPBP2 (GTP binding protein 2)
- H1-4 (H1.4 linker histone, cluster member)
- IFT81 (intraflagellar transport 81)
- IGSF1 (immunoglobulin superfamily member 1)
- IL15RA (interleukin 15 receptor subunit alpha)
- ITPRID2 (ITPR interacting domain containing 2)
- KCNMB4 (potassium calcium-activated channel subfamily M regulatory beta subunit 4)
- KLHL26 (kelch like family member 26)
- L2HGDH (L-2-hydroxyglutarate dehydrogenase)
- LAMA3 (laminin subunit alpha 3)
- LIN37 (lin-37 DREAM MuvB core complex component)
- LRFN3 (leucine rich repeat and fibronectin type III domain containing 3)
- MACROH2A2 (macroH2A.2 histone)
- MAPKBP1 (mitogen-activated protein kinase binding protein 1)
- MGAT1 (alpha-1,3-mannosyl-glycoprotein 2-beta-N-acetylglucosaminyltransferase)
- MINDY3 (MINDY lysine 48 deubiquitinase 3)
- MPST (mercaptopyruvate sulfurtransferase)
- MRPL2 (mitochondrial ribosomal protein L2)
- MRPL52 (mitochondrial ribosomal protein L52)
- MYL12A (myosin light chain 12A)
- NEK11 (NIMA related kinase 11)
- NFS1 (NFS1 cysteine desulfurase)
- NPIPB15 (nuclear pore complex interacting protein family member B15)
- NRGN (neurogranin)
- OBI1 (ORC ubiquitin ligase 1)
- OPA3 (outer mitochondrial membrane lipid metabolism regulator OPA3)
- OR7E47P (olfactory receptor family 7 subfamily E member 47 pseudogene)
- PADI1 (peptidyl arginine deiminase 1)
- PANX1 (pannexin 1)
- PC (pyruvate carboxylase)
- PGP (phosphoglycolate phosphatase)
- PIM2 (Pim-2 proto-oncogene, serine/threonine kinase)
- POLI (DNA polymerase iota)
- POLR3D (RNA polymerase III subunit D)
- POMT2 (protein O-mannosyltransferase 2)
- PTTG3P (pituitary tumor-transforming 3, pseudogene)
- RAC3 (Rac family small GTPase 3)
- RASSF1 (Ras association domain family member 1)
- RFTN1 (raftlin, lipid raft linker 1)
- RNF31 (ring finger protein 31)
- RPL23AP7 (ribosomal protein L23a pseudogene 7)
- RPS6KA4 (ribosomal protein S6 kinase A4)
- SEC61A2 (SEC61 translocon subunit alpha 2)
- SECTM1 (secreted and transmembrane 1)
- SLC25A10 (solute carrier family 25 member 10)
- SLC29A3 (solute carrier family 29 member 3)
- SLC38A12 (solute carrier family 38 member 12)
- SLC8B1 (solute carrier family 8 member B1)
- SPIDR (scaffold protein involved in DNA repair)
- SULT2B1 (sulfotransferase family 2B member 1)
- SUPT3H (SPT3 homolog, SAGA and STAGA complex component)
- SYCP2 (synaptonemal complex protein 2)
- TAGLN (transgelin)
- TDRD1 (tudor domain containing 1)
- TLE5 (TLE family member 5, transcriptional modulator)
- TMEM160 (transmembrane protein 160)
- TMEM39B (transmembrane protein 39B)
- TOP6BL (TOP6B like initiator of meiotic double strand breaks)
- TPST2 (tyrosylprotein sulfotransferase 2)
- TRAF6 (TNF receptor associated factor 6)
- TRIM66 (tripartite motif containing 66)
- TRMU (tRNA mitochondrial 2-thiouridylase)
- ULBP2 (UL16 binding protein 2)
- WLS (Wnt ligand secretion mediator)
- ZC3H12A (zinc finger CCCH-type containing 12A)
- ZNF14 (zinc finger protein 14)
- ZNF211 (zinc finger protein 211)
- ZNF254 (zinc finger protein 254)
- ZNF692 (zinc finger protein 692)
- ZNF787 (zinc finger protein 787)
- ZYX (zyxin)
